Organism: Homo sapiens
Source: Harmonizome dataset CM4AI KOLF21J CRISPRi Gene Perturbation Atlas
Set type: gene perturbation
Association: gene-gene perturbation associations by differential expression of gene A following perturbation of gene B
Measurement: gene expression by RNA-seq

Increased expression (342):
CHST2, APOBEC2, ZNF324, PMP22, ABCA10, CD226, JAKMIP3, CHGB, USP2, NKX3-1, CPED1, C19orf84, PRPH2, GMFG, P2RY12, EMILIN2, SMIM17, KCNK10, NPIPB6, DNAI7, AHRR, SCARF1, CHRNB4, APP-DT, SNCB,
SERPINB4, SETD7, ADRA1D, ULBP3, SLC22A6, CFAP77, ATP1A4, TGM2, CFAP70, FAR1, RSPO2, IGFL4, OLFM3, SULT1A3, NPSR1, BMP8B, ABCF3, KNG1, EXO5, EGFL8, CX3CL1, NCMAP, NXPH3, C5orf63, TTC21A,
RUNDC3A, OSGIN1, TRPC6, CXorf65, HYAL1, QRFPR, TMEM171, VWA5B1, GABRA2, CRX, NCCRP1, C16orf86, SMC1B, NUDT18, RPGR, NPIPA7, BRICD5, B3GNT9, MMP23B, ATOH7, GRIN2C, MPZ, PTGS1, CR1, KCNE4,
SERPINF2, TNFSF13, TAL2, C19orf38, TGFBI, KCNRG, ASMT, BAAT, OXTR, GUCY2F, PTGER3, GNAT2, OR1L8, RGPD4, KHDC3L, KDM6B, SPMIP4, GGTA1, ACP3, PYCR3, OTOS, MCHR1, ZNF527, GPR34, ALX4,
CNNM1, PRH1-TAS2R14, ADGRG3, GOLGA6L10, TMEM106A, PDF, IGSF23, H4C1, TEPSIN, SPMIP2, DRC10, IFT70B, CCDC194, SHLD3, DYNLT5, H3-7, CFAP90, FNDC11, JAML, KASH5, PIERCE2, NTMT2, GPRASP3, FCSK, GPR37L1,
BHLHE41, TAF11, MICAL2, C1orf216, ARHGDIB, SLC22A14, GUCA1B, LOX, NDRG2, SMOC1, CCDC110, HRH1, CD4, INHBA, CHADL, SLC6A4, FAM167A, PTTG2, PCDHA6, GPR84, OOSP1, CASKIN1, PGLYRP1, CLDN23, TFEB,
IL6, RERG, HEMK1, IDO2, CLIP4, TRIM69, STAR, LTBP2, PCDHB12, ZNF492, CHRNB2, HGFAC, TMEM204, C11orf16, CD52, BAIAP2L2, MAMLD1, EMP1, LMOD1, P2RY11, CDK20, GRIN3B, PLA1A, SFRP5, ILDR2,
FSHR, GOLGA6C, GML, ALAS2, ZNF365, TMEM102, NAIF1, TMEM132D, PLSCR2, GAB3, NIM1K, MYO3B, SLC14A2, CYS1, GSTT2B, CXCR4, JSRP1, USP35, MXRA5, SLC4A3, BHMT, MEIS1, CDC42EP4, HLA-DMB, RSPH9,
CCNA1, PLAC8L1, DKK1, ZBTB7B, TTC24, SLC17A6, ZPBP, GOLGA8M, CCDC170, PLA2G2C, GPR146, BBOX1, TAPBPL, ZC3H12A, LSMEM2, AMN, SCUBE3, AGAP2, KLHDC8A, VAV1, MYO15A, CCNI2, LOXHD1, SLA, INSL3,
OR52N2, PLA2G4B, TMEM88, DAND5, SLC10A6, C22orf23, PPP1R3C, FIBCD1, FGF9, SYTL4, RDH10, SLC5A5, SCIN, CYP2C19, FOXO4, TWIST2, FXYD2, GALNT15, TGM3, RBP4, NATD1, LMO2, IRX5, ACSM5, LPO,
ZNF679, VWC2L, FAM181B, GALNT9, NLRP9, ASCL5, IFI16, SPAG6, SPON2, PNLDC1, HES2, ZNF404, AGO1, CPQ, TMEM45A, IL12RB2, BCS1L, ATP5F1A, DACH1, TXNDC12, KCNK13, RGPD5, LAMTOR3, ZMAT1, WASHC1,
TMEM200B, VIL1, TMC5, TNXB, PEX39, CHRM2, PKHD1, RFX4, VPS37C, FOXD3, PNMA6A, KIF1C, ACBD4, CDH11, DENND2B, TSPAN9, GLB1L3, TRAF3, KLHL15, VGLL3, RPRML, DNAH5, LZTS1, UBE2L3, MRPL40,
CTNNA3, GCNT4, MORN3, CGRRF1, GNL3L, CCDC25, IFT20, UBTD2, FGD4, MCRIP2, CACNA1B, SLC39A11, SNTB1, C19orf12, NETO2, UQCR10, KIAA0040, TAF1B, PTDSS1, CCNC, MRPS22, ASAH2B, NDST2, CBX6, SUPT7L,
DCLK1, GFPT2, SGK3, CDH3, UQCRC2, TXNL4A, CCNG1, ASNSD1, PPP4R3A, ALG1, QTMAN, HDAC9, NRBF2, THRAP3, FLT1, ADA2, EEIG1

Decreased expression (197):
TOB1 TRAIP FBXL3 TMEM186 BFSP1 UCK1 PIGG SLC24A4 SLC19A3 ATP2C2 ACHE TMEM42 NAGPA ZNF771 RDH16 SWSAP1 TBC1D30 GALT CNTNAP1 MALRD1 CCL28 STARD5 ADGRF3 PDE1C ZNF536
APOL2 C1QTNF6 COL11A2 ADGRB2 KEL TFAP2E GABRG3 STAT6 CSDE1 RUMY2 ZNF804B OSMR CPNE9 KBTBD11 REXO5 CHCHD5 ZNF790 SPDYE21 RABL2A INMT SAXO5 SLC22A2 ADAM32 LOC102723564 BEX1
ZNF329 KBTBD8 FAM229B HSD17B8 ZNF227 GORASP1 PRPS2 PLEKHA2 ZFAND1 PCDHA9 TLL2 SIX5 MCOLN2 PRSS35 TTLL9 EQTN LRFN2 C12orf56 POLR1E MSN TAF10 DNLZ TIMMDC1 YY1AP1 ARL17A
MNAT1 NTHL1 TMF1 ILRUN PLPPR2 VCP NOC3L PKNOX2 ZNF589 MYLIP BICC1 DACT1 ENTPD1 RALYL PGM2 CTSD ATP5PB SETD6 TMEM216 NFIL3 CAPS2 PPP1R13B TMED4 DACH2 BTG1
HNRNPF PLPP2 PIM2 TXNL1 RNF220 GADD45GIP1 FASTK GPN2 SFXN1 TNFSF12 PRSS3 MAP4K1 KRABD3 DPF1 ENPEP LRP2BP TSLIG2 GRHL1 ATP8B3 CALM3 ODC1 COMMD5 COX7B ATG4C TNKS2
MAP1S TCP1 MTURN RGL3 EPHA7 C1orf94 RBMS1 MYCN TCEAL4 PLK4 PUF60 STARD3 QRSL1 SLC38A2 DGCR2 KANTR DHFR LRRC49 PFDN6 PNKD CGGBP1 GNB3 MMP14 CNGA1 EFCAB6
SLFN12 FNDC4 DYNC1I2 RMC1 SLC67A2 SCLY ZNF93 CPPED1 FABP5 PSMD6 SMIM19 MEMO1 FOXJ2 ATG2A UBALD2 SLC25A6 FAM53B DCTN2 SMAD5 BCDIN3D IRAK2 FMO5 RPS6KL1 SPATA12 SNX33
POGLUT2 RNF208 CILP2 AP1G2 SEPTIN4 SPATA1 UBA52 NIT2 STAT2 ZNF136 CREB3L1 PARM1 CA12 KHDRBS1 GABRG2 SEC31A TRIM23 TMEM60 ASB1 PIP5K1C NME1 TERF2IP

Set: ERCC3
excision repair cross-complementation group 3. This gene encodes an ATP-dependent DNA helicase that functions in nucleotide excision repair. The encoded protein is a subunit of basal transcription factor 2 (TFIIH) and, therefore, also functions in class II transcription. Mutations in this gene are associated with Xeroderma pigmentosum B, Cockayne's syndrome, and trichothiodystrophy. Alternative splicing results in multiple transcript variants. [provided by RefSeq, Dec 2014] (NCBI Entrez Gene Database, 2071)
